Gene list: Flumatinib (mesylate)_NCI-H661
Species: Homo sapiens
Database: Harmonizome dataset Tahoe Therapeutics Tahoe 100M Perturbation Atlas
Description: Flumatinib (mesylate) perturbation in NCI-H661 cell line (Tahoe Therapeutics)
Set type: drug perturbation
Association: gene-drug perturbation associations by differential expression of gene following drug perturbation
Measurement: gene expression by RNA-seq

Increased expression (100):
PEG10, PABPC1, HSPD1, MYH9, HSP90AB1, HNRNPA2B1, PDE4D, DST, HSP90AA1, CDH6, TMSB4X, SEMA3A, KIF5B, PPP1R12A, RPL4, CDC73, SOX5, SRRM2, SREK1, PGAP1, CAPRIN1, NCAM2, PTPN11, SUZ12, PRR16,
PA2G4, UTRN, ROBO2, BHLHE40, GNAI3, KMT2E, EEF2, PHF6, MRPS30, CERT1, HEY1, SSR3, PCBP1, CAP1, DYNC1LI1, MBOAT2, ZEB2, TSEN15, FAM171B, GBE1, BIRC3, CORO1C, CITED2, LOC102724023, TGFB2,
KAT6A, SLK, FGF13, HMGA1, SMC1A, RANBP2, IL1RAPL1, SPTAN1, RPL3, SPTBN1, MITF, RAD23B, NFE2L1, WIPI2, TPM3, FAM168A, CNIH4, PPP1R15A, PLS3, SLC38A2, TOMM20, NKD1, HEXB, PDS5B, LBR,
WDFY2, HNRNPL, PPL, ANKRD11, KTN1, PSMD2, JAM3, MB21D2, ABI2, SERINC1, MKLN1, MBIP, DDOST, USP12, MSRB3, SEMA3E, ATF7IP, HNRNPD, MBNL1, MARCHF5, MIER1, CCND1, ETV1, MAML2, PAFAH1B2

Decreased expression (100):
HSPA5 IMMP2L PTMA BACH2 HSP90B1 NTM RPS6 RPS16 GAPDH ZFAND3 BMPR2 FNDC3B ITGAV CTNNA2 SNX6 HDAC9 RALGAPA1 PHIP SRPK2 NPM1 SIPA1L3 TSC22D2 WSB1 SRP54 RPS2
THOC2 COL11A1 GPC3 ATP5F1B POTEF TMSB10 MAP4 MARCHF6 ZNF292 ARB2A RPS8 PRTG STRN3 HCN1 ANKRD12 TPR TFRC SAMD4A ARID1B ROBO1 NKTR LPIN2 URI1 TAF1D KDM3A
TARS1 NOP58 CAMTA1 PICALM AKAP9 RPLP1 CLASP2 CHD1 RAPGEF2 SEC63 EEF1A1 DOCK5 GOLGA4 SMYD3 NIPBL NUCKS1 OGA RAB31 GPATCH8 UACA UBC SBF2 GARS1 RBM39 MDK
TENM3 TOP2A ADNP APP SLC5A3 ZBTB35 BRWD1 AP3B1 GPCPD1 TUT4 HNRNPM ATXN2 IGF2BP3 SETD5 RERE HNRNPK PRKDC EZH2 UBR5 CKAP5 TRIP12 POLR2A RPS12 YES1 COG5
